# GSE199606 1 V 4 RICIN MOUSE

Organism: Mus musculus
Source: Enrichr library RummaGEO DrugPerturbations 2025
Set type: genes differentially expressed after treatment with a drug or compound
Resource: https://rummageo.com/

Up-regulated or higher (1432):
Npm1, Slc6a14, Creb5, Chd1, Rbm34, Zfp784, Rlbp1, Zc3h15, Calr, Thumpd3, Rpf2, Zc3h18, Thoc6, Srxn1, Tubb6, Sertad2, Dnajb11, Dnajc13, Gfer, Smyd5, Zfp462, Kdm6a, Suco, Slc25a1, Zbtb21,
Lgals3, Chka, Tdg, Tgm1, Tstd2, Eif3d, Mios, Polr1e, Prdm2, Hspa5, Baz1a, Ddx47, Usp24, Opa3, Aatf, Mecr, Inpp4b, Wsb2, Pkd2l2, Plekhm2, Rsl24d1, Npas2, Marchf5, Xrn2, Pax8,
Hacd2, Tox4, Rest, Papolg, Slc16a1, Pex13, Sertad1, Cish, Snx10, Ptcd3, Noc2l, Senp1, Dnaaf5, Rasa2, Ptpn1, Smox, ZNF236, Tecta, Ubap1, Pdss1, Fbxw10, Wdr4, Cdk2ap2, Trmt6, Urb1,
Ppp1r15a, Lrg1, Fastkd2, Itpkc, Suz12, Tubb4b, Vps37c, Ppp2ca, Ddx10, Nle1, Nap1l1, Papola, Rars1, Scel, Dhx33, Abce1, Creld2, Ddias, Phldb2, Thada, Lrch3, Ebf4, Xbp1, Dcp1a, Foxs1,
Efl1, Pum3, Asb4, Esf1, Mrpl19, Fbxw4, Cpsf6, Rars2, Ccrl2, Kpna4, Tjap1, Eif2ak3, Ahctf1, Smc5, Ears2, Zfp654, Faf2, Sgf29, Ankhd1, Rhbdf2, Brd4, Polr1f, Nkrf, Ppef2, Mphosph10,
Gna13, Qrich1, Ofd1, Clpx, Cldn7, Coq8b, Ppan, Runx1, Bptf, Fam13b, Trmt13, Tgs1, Tpr, Slc26a1, Birc2, Ddx27, Il4ra, Diaph1, Zfp638, Eif2s2, Cand1, Malt1, Shmt1, Itih1, Fbl,
Tnfrsf1b, Elavl1, Slc7a11, Lelp1, Bnip1, Ipo4, Piezo1, Fam110a, Crkl, Klhl26, Bcl10, Nup98, Zzz3, Rsf1, Zmynd15, Pak2, Fosl2, Nemf, Nubp1, Hnrnph2, Gdpd2, Tsr1, Jmjd1c, Uspl1, Pals2,
Ndufaf4, Psmd2, Cfl2, Zfp202, Zfp474, Wdr33, Nopchap1, Tbl3, Mpc2, Eri1, Ruvbl1, Efcab3, Pip5k1a, Lrig1, Pdcd11, Glipr2, Adm, Tmem151b, Taf1d, Kansl2, Sec16a, Rab3gap2, Sgpl1, Trim17, Tnfaip2,
Gadd45g, Mettl1, Nol10, Eef1e1, Rbm19, Steap4, Imp4, Wdr12, Zbtb10, Csnk2a2, Sh3pxd2b, Susd6, Spry1, Bclaf3, Lemd3, Tnip1, Fuom, Azin1, Dhx36, Ddx56, Oga, Nucleolin, Urb2, Sdf2l1, Btbd9,
Heatr3, Rrn3, Diaph3, Trpc5, Cdc73, Thbs1, Zc3h7a, Lct, Taf15, Zfp281, Ptp4a2, Hnrnpab, Gtpbp4, Ppp1r13l, Gclc, Tnfrsf10b, H3c1, Mak16, Otud1, Tmprss7, Gfm1, Ptp4a1, Elf1, Flrt3, Aldh1a3,
Dennd3, Prpf6, Ssb, Tnfaip3, Ier2, Eed, Gmnn, Nfyb, Katna1, ZNF184, Rims4, Agps, Nfyc, Traf1, Smndc1, Pdcd6ip, Rnf2, Clint1, Rhof, Taldo1, Il6st, Idh3a, Dtx2, Cse1l, Isg20,
Rrp15, Gpatch2l, Nploc4, Farsa, Tyro3, Klf5, Foxn2, Mettl3, Socs3, Sde2, Grwd1, Spty2d1, Rangap1, Zfp821, Ccdc25, Rnd3, Taf4b, Eprs1, Ca13, Krt19, Lyst, Phrf1, Apoo, Traf2, Ehf,
Wac, Dld, Arrdc4, Syt12, Alpk2, Pard6b, Pwp1, Bdp1, Slc25a25, Slc4a1ap, Map3k14, Dhx30, Parp8, Lmtk2, Nop58, Nek6, Arsi, Cldn2, Wdr46, Acot9, Gdnf, Mapk6, Tti2, Pfkfb1, Ttc9,
Slc26a4, Krt18, Arf4, Raf1, Pspc1, Cd101, Nuak2, Xk, Phlda1, Ttc23l, Atf3, Dcaf13, Trappc10, Nfx1, Ripk4, Washc4, CYP4F22, Ints13, Ankrd28, Sgpp2, Nfkb1, Mcemp1, Rnf111, Cnot4, Dnajc25,
Chtop, Psme3, Pole4, Thoc1, Chchd4, Rufy3, G3bp1, Hnrnpa3, Trib1, Lrrc63, Mterf4, Prmt3, Rbm25, Hmgxb3, Ppp1r10, Ddx5, Trex1, Enthd1, Yrdc, Mrto4, Papolb, Champ1, Gmeb1, Seh1l, Zfp800,
Set, H3-3B, Secisbp2, Parp4, Tab3, Mogs, Naif1, Rasl11a, Sele, Orc2, H2ac4, Aurkc, Ikzf4, Cct3, Medag, Timm50, Rhbdl3, Mga, Cdv3, Snrpd1, Tfe3, Tshr, Zfp746, Fbxo33, Ercc6,
Dusp8, Cdk12, Egr1, Cnga4, Krt23, Antxrl, Cdkal1, Zfp787, Pum2, Ctps1, Tmed5, Retreg1, Adig, Rnf169, Pign, Mtpap, Srpk1, Uchl3, Litaf, Eid3, Dus4l, Shroom3, pc, Pknox1, Zdhhc13,
Uck2, Prpf31, Wapl, Alpl, Cad, Xrcc6, Rnf19b, Uba6, Krt8, Krt36, Ttc39b, Osgin1, Nfat5, Zfp207, Nop14, Nedd9, Tnfrsf9, Rel, Fosb, Hif1a, Tmem120b, Nip7, Trmt61a, Aimp2, Patl1,
Senp2, Lif, Rap2b, Fbxo38, Tab2, Slc20a1, Liph, Ncoa5, Afg2a, Drc1, Maml1, Rccd1, Bcar1, Rrp12, Nt5c3, Rab20, Nhsl3, Zbtb11, Hspa4, Utp20, Cyp7b1, Zfp655, Gtf2f2, Btg1, Ubxn4,
Rexo2, Prss56, Leng1, Epn3, Nudt4, Ccnl2, Med27, Fgd3, Usp48, Ppp1r11, Ppp4r3b, Fat1, Hspbap1, Mex3c, Haus3, Mob1a, Ggct, Cyp27b1, Epc2, Borcs5, Tuba1c, Nol12, Nupr1, Dlst, Dusp10,
Usp6nl, Slc7a6, Khdc4, Poldip3, Oxnad1, Mboat1, Acsm1, Zc2hc1b, Ch25h, Gpbp1, Spry2, Rbm5, Mrpl17, Ppp6c, Cpeb4, Cpsf7, Pnrc1, Dcdc2a, Zbtb17, Ftsj3, Il1r1, Plin2, Zhx2, Lamc2, Tnfsf14,
Dusp11, Mrap, Lrrc8d, Mterf3, Huwe1, Pds5a, Egr2, Skil, Irs2, Tbrg4, Zfp407, Iws1, Fam53c, H1f4, Aars1, Rnf149, Cyp26a1, Pgam5, Mtf1, Las1l, Mrpl3, Leo1, Rab8b, Ppm1g, Odc1,
Chuk, Nfil3, Sdad1, Spire1, Atf1, Pa2g4, Nfkbiz, Kctd3, Phtf2, Hk2, Sco1, Il11, Micu3, Slc4a4, Tmem11, Srfbp1, Appbp2, Msh6, Sltm, Krt25, Polr1b, Taf5l, Endov, Dido1, Nsd2,
Epha4, Utp25, Psd, Slc7a6os, Cpeb2, Arih2, Rps6ka3, Ppp4r1, Ammecr1l, Scyl3, Arfgef1, Pus1, Celf1, Xpo1, Riok1, Zfp445, Mrps27, Nt5m, Cbl, Ddx50, Slc4a7, Exosc2, Srsf6, Atr, Rnf122,
Med12l, Rnps1, Tnfrsf12a, Ccdc120, Naa15, Txnrd1, Zcchc7, Ddit3, Mcmbp, Nmd3, Noc3l, Arfgef2, Enc1, Batf, Eif2s1, Hbegf, Ints2, Etf1, Pym1, Dpp9, Tbrg1, Ncdn, Srsf1, Zkscan5, Rsl1d1,
Usp34, Trip11, Resf1, Adamts3, Myd88, Hes1, Ascc3, Thrsp, Sae1, Mthfd1, Tardbp, Clcn5, Nucks1, Ccnyl1, Arid5a, Smg1, Slc15a4, Nrf1, Ric1, Afap1l2, Ppp4r3a, Dnajc21, Kri1, Sntb2, Eif4e,
Prr5l, Sf3b3, Maff, Vmp1, Whamm, Tfg, Aff4, Mims1, Spmip1, Gfpt2, Prkci, Zfp263, Dusp5, Urgcp, Selenon, Abtb3, Prkd1, Orm1, Strbp, Abhd17b, Ythdc2, Adamts16, Pop1, Acp4, Dnajc5,
Ing3, Rabggtb, Slf2, Dmbt1, Noct, Rras2, Cdk17, Pard3, Angptl8, Trim39, Dusp6, Heatr1, Mettl16, Hivep1, Diablo, Tdrd7, Chordc1, Zfp672, Umps, Ptrh1, Rnf19a, Optn, Eif3a, Rela, Usp39,
Zfp280d, Spata32, Ddx31, Tra2b, Timm44, Mdm2, Dcaf1, Gadd45b, Nop2, Aqp4, Omp, Ptges, Dnajc11, Nol8, Luc7l, Polr1a, Plk2, Zfp609, Mthfd2, Adamts4, Slc6a4, Gc, Phc2, Lman1l, Usp15,
Cp, Usp38, Wdr43, H1f2, Tial1, Larp4, Timm10, Cdca4, Cdkn1a, Mcl1, Rbbp8, Zswim8, Ankle2, Nop56, Gtf2e1, Nfkbib, Aebp2, Qtrt2, Icam5, Immt, Parp3, Cry1, Sgk1, Hs6st1, Ash1l,
Pik3c2a, Il13ra2, Shb, Bend4, Nolc1, Trip12, Avpr1a, Socs4, Lmnb2, Alg8, Entpd3, Nasp, Dis3, Mtmr1, Wdr36, Brix1, Csf1, Cxcl16, A3galt2, Cct8, Uso1, Uba5, Smg5, Zfp335, Fos,
Spaar, Hadha, Wdr75, Timmdc1, Rpl7l1, Timm9, Slc5a3, Asap3, Smcr8, Csnk1a1, Hspb8, Mafk, Mrpl21, Gabpb1, Snrnp48, Bcl2l13, Slc2a6, Ccnl1, Ddx24, Pgs1, Srsf10, Plagl1, Nol9, Hspbp1, Slc12a2,
Eif4h, Nup50, Fat2, Mlec, Ccar1, Nup35, Fbxw11, Rpl12, Tank, Naa20, Btg2, Lats1, Pbx1, Unc119b, Ankrd17, Mul1, Thumpd1, Pstpip2, Fam193a, Ccn1, Pogk, Plpbp, Wdr55, Hbs1l, Accs,
Dnm1l, Micall1, F2rl1, Fndc3b, Scaf8, Jun, Grpel2, Ahcyl2, Ythdf3, Zfp592, Utp4, Cstf1, Bysl, Isg20l2, Fam110b, Rngtt, Cul3, Hspd1, Pgk1, Ptpn23, Elf3, Trim16, Lratd1, Usp43, Ube2ql1,
Ddx20, Adam17, Mast4, Dimt1, Zc3h11a, Lrrc41, Akirin2, Ddx39a, Ppp4r2, Dnajc15, Usp54, Sbno2, Mrps18b, Nudcd1, Pgd, Zbtb24, Clasp1, Stx6, Pikfyve, Hnrnpc, Phlda3, Rps27a, Filip1l, Srsf11, Ino80,
Ier3, Txlng, Gale, C1qbp, Exosc10, Dyrk1a, Gnl3, Kmt5a, Wrap53, Tomm70a, Nod2, Nfya, Nsun2, Abtb2, Ell2, Gda, Kansl1, Ankrd1, Areg, Dbi, Dync1li1, Gpx2, Lap3, Ccdc86, Mrpl54,
Btaf1, Dnajc2, Marchf7, Klf6, Rasl11b, Aen, Ranbp2, Orc3, Tmem62, Abitram, Mfsd2a, Wdr70, Anxa1, Prex1, Desi2, Zpr1, Uqcrc2, Timp1, Clptm1l, Acss2, Zfp36, Sec24a, Atxn2, Eif2b5, Ppig,
Ctu2, Polr3e, Msr1, Piwil4, Slc9a8, Rasgef1b, Naa50, Pkp2, Cnot2, Ampd3, Acsbg2, Mvp, Wdr26, Sephs2, Chd2, Sfpq, Ntmt1, Rnf39, Bhlhe40, Pum1, Mon2, Emx2, Ltv1, Ythdc1, Tma16,
Tia1, Stk17b, Dusp16, Rin1, Itgav, Atad2b, Rapgef6, Mrm3, Frat2, Zkscan6, Top1, Zfp639, ZNF221, Ppid, Ccnjl, Ccnt1, Zfr, Pus7l, Gbf1, Tom1l2, Tcea1, Kdm2b, Cct7, Gpatch4, Zswim4,
Ptpn14, Rbbp6, Kdm5c, Ivl, Tars1, Eaf2, Plk3, Adss2, Muc4, Atf4, Abhd16b, Ipo5, Rhobtb1, Crem, Gemin5, Igf2bp2, H3c13, Tcerg1, Rnf4, Flvcr1, Zfp507, Aqp6, Wsb1, Pde4d, Grm3,
Snx30, Rhou, Nppb, Slc26a9, Skic3, Rrp9, Elac2, Ttc27, Cpsf2, Sod2, Rrad, Stat3, Cog8, Clip4, Plcxd2, Wipf2, Larp1b, Hectd1, Egr4, Baiap2l1, Tfam, Slc41a2, Supt3, Zmym1, Eps8l2,
Hspa9, Ralgapa1, Snrnp40, Myc, Pglyrp2, Gprc5d, Bcl3, Papss2, Gsr, Stx11, Riok3, Cct6a, Aftph, Dclk1, Sf1, Pcgf6, Mcts1, Relb, Nifk, Gdf15, Pbdc1, Mrpl15, Dnttip2, Arid5b, Mmachc,
Polr2m, Eif2b3, Nfkbia, Kat5, Hnrnpa2b1, Brwd1, Atp11b, Fam168b, Ptbp1, Echdc1, Krr1, Wdr77, Slc2a1, Picalm, Spryd4, Ndufab1, Fastkd5, Rbm47, Zswim6, Prelid3b, Nxf1, Gnl2, Hsp90ab1, Nt5c2, Zbbx,
Stip1, Kmt2a, Agpat2, Utp14a, Fasn, Fas, Smad3, Itga7, Bms1, Kcnj11, Mapkapk2, Csrnp1, Abi1, Cfap53, Abcc1, Tnfsf15, Sucla2, Pwp2, Bdkrb1, Sbno1, Padi4, Foxj3, Eif4g2, Cog3, Tpcn2, Zfp451,
Zfp217, Rpp38, Mfsd6l, Mars2, Gja1, Hsph1, Ier5, Tnc, Donson, Zc3h12c, Rassf6, Cct2, METTL2A, Fip1l1, Psmd14, Lmbrd1, Eif4a1, Epha2, Usp1, Plppr5, Med19, Golph3, Sqstm1, Ints6, Cd80,
Me1, Zfp143, Ube2d3, Zfp593, Hivep2, Gmeb2, Ptbp2, Nrg1, Pnpt1, Abcb1b, Nup54, Prtn3, Mrpl32, Gnat2, Akap4, Alkbh1, Kpnb1, Nppc, Fbxo34, Ddx21, Rnd1, Osbp, Neurl3, Exosc3, Shc4,
Tnip3, Specc1, Ezr, Wdr74, Srrt, Nfkb2, Tpp2, Bmp2, Map7, Ctr9, Memo1, Sgms2, Thg1l, Plaa, Tasp1, Fam185a, Klhdc4, Mob3c, Hpx, Oxtr, Polr1g, Mtnr1b, Tmem171, Rrp8, Mdn1,
Junb, Map2, Gls, Tasor2, Dot1l, Tent2, Rad18, Rrs1, Lrch1, Il1b, Caprin1, Slc25a51, MORC2, Hemk2, Dars1, Hdgf, Ercc2, Faf1, Rap1b, Ercc6l2, Camk2d, Tmem135, Rab3gap1, Rnf11, Clu,
Atg16l2, Zc3h4, Hyou1, Pak1ip1, Abraxas2, Rbm27, Ppa1, Mmp19, Rps6kb1, Xpnpep3, Acbd3, Hephl1, Fam124b, Rad23b, Ice2, Abl2, Clock, Fzd5, Relch, Cxcl12, Tcp1, Arih1, Scyl2, Pdpk1, Sowahc,
Srsf2, Dhx15, Utp18, Tbc1d2, Osmr, Srsf7, U2af1, Epc1, Srsf3, Elovl6, Cdc5l, Slc25a3, Pparg, Acaca, Zfp827, Rgs8, Igsf9b, Acly, Zfat, Itgb6, Inka2, Sh2b2, Med7, Tgif2, Gmps,
Smarca5, Pdk4, Hnrnpf, Hnrnpm, Arl4c, Cwc22, U2surp, Thap1, Creb1, Mrpl38, Rbm6, Ythdf2, Sack1g, Cct4, Ptgs2, Trim28, Gnpnat1, Capza1, Gse1, Psmd12, Naa25, Simc1, Setd2, Taf1a, Ibtk,
Usp7, Ythdf1, Arfgap2, Icam1, Dtx4, Trp53bp1, Rtn4rl2, Prmt7, Rictor, Mtmr4, Mybbp1a, Fgg, Ddx54, Larp7, Ifrd1, Ptges3, Cycs, Trit1, Fubp1, Sf3b1, Rbpj, Cd44, Mrgprg, Srrm4, Pus7,
Dhx9, Tuft1, Zfp62, Nup153, Nudt18, Zscan22, Hoxb9, Tanc2, Fosl1, Lbhd2, Irgq, Radil, Farsb, Usp16, Snrnp35, Pprc1, Ldha, Edrf1, Cops3, Ppp2r2a, Hnrnpu, Rgs16, Dph5, Rcan1, Rab11fip1,
Lancl2, Pwwp2a, Hexim1, Rbm26, Bcl6, Hapln3, Pkd2l1, Ppp6r3, Ankrd13c, Ddx18, Eif5b, Cyld, Rybp, Hsp90aa1, Apol6, Syncrip, Ranbp3, Usp10, Dnaja3, Strap, Prpf38b, Homer1, Bmal1, Nktr, Ptprn,
Naa16, Ptpn2, Isyna1, Sugp2, Nrbf2, Actn1, Pde1c, Tbc1d14, Xab2, Rlf, Uts2r, Fitm2, Mrps7, Pcf11, Morc3, Tes, Zfx, Nabp1, Zfp513, Adnp2, fh, Ube2n, Kpna1, Lhfpl2, Hsd17b7,
Zmynd19, Nol11, Spon2, Mmp20, Cstf3, Fam167a, Tsc22d2, Desi1, Tut1, Pim1, Bdnf, Eif5, Supv3l1, Pde12, P2rx5, Prmt5, Axin1, Mtnap1, Kpna3, Ube2g2, Rspry1, Slc39a14, Pno1, Iars1, Clmp,
Clpb, Pth1r, Bclaf1, Tlk2, Mrps6, Cftr, Mrpl33, Pdhb, Wdr5, Gspt1, Patj, Cecr2, Errfi1, B3galt6, Fbxo28, Xpo5, Psmd11, Fsaf1, Ipo7, Dhrs9, Rcl1, Dmxl1, Cebpz, Tbk1, Lrrc59,
Nfkbie, Med13, Utp15, Osbpl5, Nop9, Ubr5

Down-regulated or lower (1532):
4833439L19Rik, Aatk, Abcd1, Abhd16a, Abhd4, Abi3bp, Abl1, Abr, Abtb1, Acap3, Ace, Ackr2, Acox3, Acsm5, Actl6b, Actr1a, Actr8, Acy3, Adam10, Adam19, Adam22, Adamts7, Adamts8, Adamtsl2, Adamtsl5,
Adap2, Adarb1, Adcy5, Adcy6, Adcy9, Adgra2, Adgrg1, Adgrl1, Adgrl3, ADH1C, Adi1, Adipor1, Adrb1, Aga, Agap1, Agap3, Agbl5, Ager, Ago1, Agpat4, Agrn, Agtrap, Ak3, Akt1, Akt3,
Alas1, Aldh1l2, Aldh2, Aldoc, Alg10, Alkbh5, Alox12, Amdhd2, Anapc11, Anapc2, Angpt2, Angptl2, Ankmy2, Ankra2, Ankrd12, Ankrd13a, Ankrd16, Ankrd40, Ankrd63, Ankrd9, Anks1, Ankzf1, Ano10, Ano8, Anpep,
Antkmt, Antxr1, Anxa11, Anxa6, Ap2a1, Ap2a2, Ap3m2, Apbb1, Apbb2, Aph1a, Apln, Aplp2, Apmap, App, Arf3, Por, Arhgap32, Arhgap33, Arhgef10, Arhgef11, Arhgef15, Arhgef17, Arhgef19, Arhgef2, Arhgef25,
Arhgef40, Arhgef6, Arid4a, Arl10, Arl6ip1, Arpc1a, Arrdc3, Arsb, Art4, Asah2, Asap1, Asb8, Aspn, Atg9a, Atoh8, Atosb, Atp13a2, Atp13a4, Atp1b1, Atp1b2, Atp2b1, Atp2b2, Atp2b4, Atp6v0a1, Atp6v1b1,
Atp6v1c2, Atp6v1g2, Atp7b, Atp9a, Atxn7l3, AU040320, Aurkaip1, Axin2, Azin2, B3galnt1, B3gnt3, B4galt2, B4gat1, Bag6, Bahcc1, Baiap3, Bcam, Bcan, Bcas3, Bcl2l2, Bcl9l, Bdh2, Becn1, Bex2, Bgn,
Bhlhe41, Bmf, Bmp1, Bmp3, Bpifa3, Brd3, Btbd3, Btbd6, Btrc, C1qtnf1, C1qtnf3, Cacna1c, Cadm1, Calcoco1, Calm3, Camk2g, Camk2n1, Camkk1, Cant1, Capn1, Capn2, Capns1, Capzb, Card10, Carmil1,
Caskin2, Casp2, Casp9, Castor1, Cbr1, Cbx6, Cbx8, Ccbe1, Ccdc152, Ccdc61, Ccdc8, Ccdc92, Ccdc92b, Cchcr1, Ccnd3, Ccndbp1, Ccny, Ccs, Cd99l2, Cdc42bpa, Cdc42bpg, Cdc42ep5, Cdca7l, Cdcp2, Cdh16,
Cdh4, Cdipt, Cdk6, Cdkn1b, Cdkn2c, Cdpf1, Cdr2l, Cds2, Cebpa, Cebpzos, Celsr2, Cenpb, Cenpx, Cep250, Cercam, Cers4, Cfap20, Cgrrf1, Chadl, Chst1, Chst12, Chst2, Chsy1, Ciart, Cilk1,
Cirbp, Clasrp, Clcn2, Cldn18, Clic5, Cln3, Cln6, Clstn1, Clstn2, Cmtm4, Cmtm8, Cndp2, Cnksr3, Cnn2, Cnnm3, Cnot10, Cnppd1, Cnpy2, Col16a1, Col23a1, Col4a4, Col4a5, Col6a1, Col6a2, Colec12,
Colgalt2, Commd10, Coro1b, Coro1c, Cox17, Cox7a2l, Cpeb1, Cped1, Cplane2, Cplx2, Cpt1a, Cracdl, Cracr2a, Cracr2b, Creb3l2, Crim1, Crip2, Crlf1, Crtap, Cry2, Cryl1, Crym, Csf1r, Csnk1e, Csnk1g2,
Csnk2b, Cspg4, Csrp1, Cstpp1, Ctdsp1, Ctdsp2, Ctdspl, Ctnnd2, Ctsa, Ctsf, Ctso, Cttn, Cuedc1, Cul9, Cux1, Cwc15, Cx3cl1, Cyb561, Cyb5r3, Cpn1, Cyp19a1, Cyp27a1, Cyp39a1, Cyp4v3, Cys1,
Dab2ip, Dach1, Dact3, Dag1, Dagla, Dapk2, Dbp, Dclk3, Dctn1, Dcxr, Ddc, Ddrgk1, Ddx23, Decr2, Def8, Dgcr2, Dgkz, Dhcr24, Dhtkd1, Dhx57, Dip2a, Dis3l2, Disp1, Dixdc1, Dll4,
Dmd, Dnajc14, Dnal4, Dnm1, Dnmbp, Dock5, Dock6, Dolpp1, Gpt, Dpyd, Dpysl2, Dpysl5, Dram1, Dtd2, Dtx3, Dusp7, Dvl2, Dvl3, Dync1h1, Dynll2, Dyrk1b, Dyrk2, E2f1, E2f2, Ece1,
Ecm1, Ecm2, Edn3, Ednrb, Eef2k, Efna3, Efs, Egfl6, Egfl7, Ehd2, Ehd4, Ei24, Eid2b, Eif3h, Eif4b, Eif4ebp2, Elapor2, Elf5, Elovl5, Emc10, Emc9, Eml1, Endod1, Eng, Enox2,
Epas1, Hlf, Epb41l3, Epb41l4b, Epdr1, Epha1, Ephb4, Ephb6, Ephx1, Epm2a, Epn2, Epop, Epor, Erbb2, Erg, Ergic3, Erich1, Erln, Esm1, Esrp1, Etv5, Eva1b, Evc, Evc2, Evi5l, Exd2,
Exoc3l, Exoc7, Exoc8, Exph5, Ext2, Extl3, F2r, Fam117a, Fam131b, Fam171a1, Fam174b, Fam178b, Fam184a, Fam193b, Fam20b, Fam219a, Fam222b, Fam234a, Fam234b, Fam241b, Fam32a, Fam3a, Fam53b, Fam76a, Fam89b,
Fam98c, Fancc, Fance, Fat4, Fblim1, Fbln5, Fbp1, Fbxl20, Fbxo21, Fbxo3, Fbxo31, Fbxo32, Fbxo36, Fcgrt, Fech, Fgd1, Fgf1, Fgf18, Fgf7, Fgfr1, Fgfr2, Fgfr3, Fgfr4, Fhip1b, Fig4,
Fkbp10, Fkbp11, Fkbp9, Flot2, Flt3l, Flt4, Fmo5, Fn3krp, Foxa2, Foxd2, Foxf2, Foxj2, Foxl1, Foxn3, Foxo4, Frat1, Frmd4a, Frmpd1, Frs2, Fry, Fto, Fubp3, Fuca1, Fuca2, Fxyd1,
Fyco1, Fzd2, Fzd6, Fzd7, Fzd8, Gaa, Gab3, Galnt13, Galnt18, Galnt2, Garin5a, Gas1, Gas6, Gata3, Gata5, Gatc, Gba2, Gdf10, Gfra1, Ggcx, Ghdc, Gins4, Gipc3, Git1, Git2,
Gjd3, Glb1, Glg1, Gli1, Gli2, Glis2, Glmp, Glod4, Glp1r, Gltp, Glud1, Gm2a, Gna11, Gnai2, Gnb2, Gne, Gnpda1, Gnpda2, Gpd1l, Gpr108, Gpr155, Gpr162, Gprasp3, Gprc5b, Gpsm2,
Gramd1c, Gramd2a, Grb14, Grb7, Grem2, Gria3, Grin2d, Grn, Gsg1l, Gtf2i, Ngb, H2az2, H6pd, Hacd3, Haus1, Hdac11, Hdac6, Hdac7, Hdac8, Heatr5b, Hectd3, Hectd4, Heg1, Heph, Herpud1,
Hes2, Hes6, Hes7, Hexa, Hexb, Hey1, Hhip, Hlx, Hmgb3, Hmgcs2, Hnf1b, Hnrnpul2, Cpd, Homer3, Hoxa3, Hoxa5, Hoxb3, Hoxb5, Hp1bp3, Hpcal4, Hpn, Hs3st1, Hsd17b11, Hsf2bp, Hspg2,
Htra1, Hunk, Hyal1, Hykk, Iah1, Iars2, Idh2, Ids, Ifitm10, Ift122, Ift22, Ift46, Igf2bp1, Igsf10, Igsf3, Il17d, Il17re, Ilf2, Ilk, Ilrun, Inf2, Inmt, Inpp4a, Inpp5a, Inpp5b,
Inpp5k, Inppl1, Ints6l, Ipo13, Iqsec1, Iqsec2, Irs1, Irx5, Islr, ISOC2, Itga8, Itga9, Itgb5, Bri3, Itm2c, Itpkb, Itpripl1, Izumo1, Jdp2, Jmjd8, Jup, Kalrn, Kank2, Kat14, Kcnd3, Kcnh1,
Kcnh2, Kcnip3, Kcnip4, Kcnk1, Kcnk2, Kctd12, Kdr, Kdsr, Khk, KIAA1549L, Kidins220, Kif13a, Kif1c, Kif26a, Kif26b, Kif3c, Kifc2, Klc1, Klc3, Klc4, Klf11, Klf13, Klf15, Klf2, Klhdc3,
Klhdc8b, Klhl20, Klhl21, Klhl23, Klhl24, Klhl28, Klhl3, Klhl42, Krt28, Krtcap3, Kxd1, Lama3, Lamb3, Lamc1, Layn, Lbh, Ldaf1, Ldb1, Ldlrad3, Leprot, Lfng, Lgi3, Lhfpl1, Lifr, Limch1,
Limk2, Lipa, Lix1l, Lmo2, Loxl3, Lpar3, Lpcat1, Lrig3, Lrp1, Lrp3, Lrp4, Lrp5, Lrrc17, Lrrc75a, Lrrk1, Lrrn2, Lrsam1, Ltbp3, Ltbp4, Lztr1, Macroh2a2, Maf1, Maged1, Magi2, Mamdc2,
Maml3, Mamld1, Man1c1, Man2b1, Man2b2, Mansc1, Map3k11, Map3k12, Map3k5, Map4, Mapk14, Mapk3, Mapre2, Marchf8, Marf1, Mark4, Marveld1, Mat2b, Matn4, Mavs, Mbd2, Mbd5, Mbd6, Mblac2, Mcf2l,
Mcoln1, Mecom, Med22, Med9, Megf6, Megf8, Men1, Mesp1, Mettl21a, Mettl26, Mex3b, Mex3d, Mfap3l, Mfap5, Mfng, Mfsd1, Mfsd6, Mib2, Mid1ip1, Mindy2, Mink1, Mip, Misp3, Mlc1, Mlf2,
Mllt3, Mmp11, Mmp15, Mmp2, Mmp28, Mmrn2, Mnmip1, Mnt, Mocs1, Mgat1, Mospd3, Mpdu1, Mpst, Mpv17l, Mpv17l2, Mr1, Mrc2, Mrpl58, Msl1, Mtch1, Mtcl1, Mtcl2, Mtfr1l, Mtln, Mtss1,
Mtus2, Mucl3, Mvb12b, Mxd4, Mxi1, Mxra8, Myadm, Mycn, Myl10, Mylk, Myo1d, Myo6, Myorg, Naga, Nagk, Naglu, Nanos1, Nanp, Napsa, Narf, Nat9, Natd1, Nav1, Nav2, Naxd,
Naxe, Ncbp2as2, Ncstn, Ndst1, Ndst2, Ndufc2, Nek9, Neto1, Nf2, Nfatc4, Nfe2l1, Nfia, Nfic, Nfix, Nfs1, Ngef, Nherf2, Nhsl2, Nid1, Nipa1, Nipal3, Nisch, Nkain1, Nkd1, Nkx2-1,
Nol4l, Notch1, Notch3, Notch4, Notum, Nova2, Nox4, Npdc1, Npnt, Npr2, Nptn, Npw, Npy1r, Nr1d1, Nr1d2, Nr1h2, Nr2f2, Nrarp, Nrbp2, Nrep, Nrg2, Nrp1, Nrp2, Nrxn2, Nt5dc2,
Nt5e, Nthl1, Ntn4, Nuak1, Nucb1, Nudcd3, Nudt3, Numbl, Nxpe4, Nynrin, Oaz2, Ociad2, Olfml2a, Os9, Osbpl2, Osbpl5, Osbpl6, Ostm1, Ovol2, Oxa1l, Oxr1, P2rx4, P2rx7, P2ry14, P3h2,
P3h3, P4htm, Pabir2, Pabpc4l, Pacs1, Pacs2, Pak1ip1, Pak4, Pald1, Paqr4, Paqr6, Paqr7, Park7, Parva, Patz1, Pbx2, Pbxip1, Pcdh1, Pcdh17, Pcdhac2, Pcdhgc3, Pcgf2, Pcmtd2, Pcolce, Pcolce2,
Pcsk5, Pctp, Pcyox1, Pde3a, Pde4a, Pde8b, Pde9a, Pdgfa, Pdk1, Pdp1, Pdxk, Pdzd7, Pdzk1ip1, Pear1, Peli2, Per1, Per2, Per3, Percc1, Pex19, Pex26, Pgap2, Pgap4, Pgc, Pgm2l1,
Pgm5, Phactr1, Phactr2, Phex, Phf1, Phf20, Phf24, Phka2, Phlpp1, Phlpp2, Pias3, Pid1, Piezo2, Pigb, Pigk, Pigs, Pih1d1, Pik3ip1, Pik3r2, Pink1, Pip4k2b, Pip4k2c, Pip4p1, Pip5k1c, Pipox,
Pitpnm3, Pknox2, Pla2g15, Pla2g1b, Plbd2, Plcb3, Plce1, Plcl1, Pld2, Pld3, Plekha6, Plekhd1, Plekhf1, Plekhg5, Plekhh2, Plekhh3, Plin3, Plod2, Plpp1, Plpp7, Plvap, Plxdc2, Plxna2, Plxna4, Plxnb1,
Pmm1, Pnkd, Pnpla6, Pnpla7, Poglut3, Rpa2, Polr3gl, Pomgnt2, Porcn, Pou6f1, Ppic, Ppm1l, Ppp1r14a, Ppp1r14c, Ppp1r26, Ppp1r9b, Ppp2r5d, Ppp3ca, Ppp3r1, Ppt1, Ppt2, Pradc1, Prdm1, Prdm16, Prdm6,
Prdx4, Prelp, Prickle1, Prkag1, Prkch, Prkcz, Pkd1, Prkg1, Prmt8, Prnp, Prob1, Prpf18, Prpsap1, Prr12, Prrc2b, Prrt2, Prss12, Prss8, Prxl2c, Ptch1, Ptdss1, Ptger2, Ptgfrn, Ptgis, Ptgr2,
Ptgs1, Ptk2, Ptk7, Ptma, Ptms, Ptov1, Ptpn13, Ptpn3, Ptprf, Ptprm, Ptprs, Pwwp2b, Pwwp3a, Pxdn, Pxmp4, Pxn, Pxylp1, Tns1, Pygb, Pygo1, Qdpr, Qpct, Qpctl, Qsox2, R3hdm2,
Rab11fip5, Rab12, Rab15, Rab17, Rab19, Rab1b, Rab22a, Rab31, Rab34, Rab3a, Rab3c, Rab3d, Rabl6, Rac3, Rad50, Ralbp1, Ramp1, Rap1gap, Rapgef3, Rarg, Rasd2, Rasgrf2, Rasip1, Rassf3, Rbfa,
Rbl2, Rbms2, Rbpjl, Rcan3, Rcn2, Rcn3, Rcor3, Reck, Reps2, Rere, Rerg, Retreg2, Rfng, Rfx8, Rgl2, Rgma, Rgmb, Rgs11, Rgs3, Rgs6, Rgs7bp, Rilpl1, Ripor1, Rnase4, Rnf130,
Rnf144b, Rnf187, Rnf215, Rnf43, Rnf5, Rnpepl1, Robo2, Robo4, Ror1, Ros1, Rp9, Rph3al, Rps6ka1, Rps6ka4, Rpusd1, Rreb1, Rrm2b, Rsad1, Rsph14, Rsrc1, Rsrp1, Rtn1, Rtn4rl1, Rufy2, Rusc2,
Samd10, Sardh, Sars1, Scap, Scarf1, Scg5, Scnn1a, Scnn1g, Scpep1, Scrn1, Scube1, Scube2, Sdc1, Sec14l3, Sec16b, Selenoh, Sema3b, Sema3d, Sema5a, Sema6a, Sema6c, Sema6d, Senp7, Septin4, Serinc2,
Serinc3, Serinc5, Sertad3, Setd1b, Setd3, Setd7, Sap130, Sft2d2, Sfta2, Sftpb, Sftpc, Sfxn3, Sgpp2, Sgsh, Sh2d3c, Sh3bp4, Sh3glb2, Shank3, She, Shisa2, Shroom2, Sigirr, Sigmar1, Sike1, Sipa1l1,
Sipa1l2, Sirt2, Six5, Ski, Slc10a5, Slc10a7, Slc15a1, Slc16a2, Slc16a7, Slc16a9, Slc18a1, Rfc1, Slc22a17, Slc22a23, Slc22a5, Slc23a2, Slc24a4, Slc25a10, Slc25a23, Slc26a11, Slc27a6, Slc2a8, Slc30a1, Slc34a2, Slc35e3,
Slc35f6, Slc36a4, Slc37a1, Slc38a10, Slc38a12, Slc38a5, Slc38a7, Slc39a13, Slc39a3, Slc39a4, Slc44a2, Slc44a3, Slc46a3, Slc48a1, Slc4a2, Slc4a5, Slc50a1, Slc52a3, Slc5a6, Slc66a3, Slc67a2, Slc6a6, Slc6a8, Slc6a9, Slc7a10,
Slc7a4, Slc8a3, Slc9a6, Slco2a1, Slit2, Slit3, Slmap, SLX1A, Smad6, Smad7, Smad9, Smarca2, Smarcc2, Smarcd1, Smarcd2, Smco4, Smim1, Smim14, Smim22, Smo, Smpd2, Smpdl3b, Smtn, Smtnl2, Snai2,
Snapc5, Snapin, Snrpn, Snx21, Snx25, Snx32, Snx33, Snx9, Sord, Sort1, Sos2, Sox12, Sox13, Sox7, Spata2l, Specc1l, Spink4, Spint1, Spint2, Spns1, Spock2, Spred2, Spryd3, Sptbn1, Srcin1,
Add1, Srgap1, Sri, Srpx, Sspn, St3gal2, St6galnac2, St6galnac6, St8sia2, Stab1, Stard10, Stard3nl, Stard8, Stbd1, Stc1, Steap3, Stimate, Stk35, Stk4, Stmn1, Ston1, Stx2, Stx7, Stxbp1, Sumf1,
Susd4, Svep1, Syde1, Syde2, Syngr1, Synm, Syt14, Syt7, Tacc2, Tamalin, Tanc1, Taok2, Tbc1d13, Tbc1d16, Tbc1d2b, Tbc1d30, Tbc1d9b, Tbcd, Tbcel, Tbkbp1, Tbx2, Tbx3, Tbx4, Tcea3, Tcf21,
Tcf7l1, Tcf7l2, Tead2, Tead4, Tecr, Tef, Tesmin, Tet1, Tet3, Tex11, Tfdp2, Tgfa, Tgfbr3, Tgfbrap1, Thap11, Thap3, Thbs3, Thsd1, Tie1, Tigar, Timp2, Tincr, Tlcd3b, Tle2, Tle5,
Tln2, Tlnrd1, Tm7sf3, Tmbim6, Tmcc2, Tmed4, Tmem106c, Tmem109, Tmem116, Tmem117, Tmem119, Tmem121b, Tmem129, Tmem132d, Tmem14a, Tmem150a, Tmem164, Tmem175, Tmem200b, Tmem204, Tmem234, Tmem242, Tmem245, Tmem276, Tmem35b,
Tmem41a, Tmem50a, Tmem59, Tmem59l, Tmem63a, Tmem63b, Tmem8b, Tmem9, Tmem94, Tmod1, Tmppe, Tmub2, Tnfrsf19, Tnfsf10, Tnfsf12, Tnfsf13, Tnik, Tnk1, Tnrc18, Tnrc6c, Tns2, Tns3, Tnxb, Tob2, Tox2,
Tpcn1, Tpp1, Tpra1, Trabd2b, Trak1, Tram1l1, Tram2, Trappc2l, Trappc6a, Trib3, Tril, Trim35, Trim41, Trim62, Trip10, Trmt2b, Trp53inp2, Trpv6, Tsc2, Tsc22d3, Tshz3, Tspan13, Tspan15, Tspan17, Tspan4,
Tspyl4, Ttc28, Ttc38, Ttc5, Ttll1, Ttyh3, Tubgcp2, Tulp4, Txnrd3, Ubald1, Ubald2, Ube2v1, Ubl5, Ubl7, Ubqln2, Ubr2, Uhmk1, Ulk1, Ulk2, Umad1, Unc5c, Usf2, Usf3, Usp2, Vamp2,
Vamp5, Vangl2, Vapb, Vasn, Vegfd, Veph1, Vldlr, Vmac, Vpreb3, Vps35l, Vps37d, Vps39, Vps41, Vps4b, Vsig10, Vsnl1, Vwf, Wasf3, Washc1, Wbp1, Wbp2, Wdfy3, Wdr6, Wdr62, Wdr81,
Wdsub1, Wee1, Wfdc2, Wipf3, Wipi1, Wnt10b, Wnt3a, Wnt5a, Wrnip1, Wscd1, Xkr8, XNDC1N, Xpr1, Xylt2, Yif1b, Yipf2, Yipf3, Ypel3, Zbtb14, Zbtb20, Zbtb4, Zbtb42, Zbtb47, Zbtb7a, Zc3h7b,
Zdhhc14, Zdhhc4, Zdhhc8, Zdhhc9, Zeb1, Zfp12, Zfp319, Zfp346, Zfp385b, Zfp467, Zfp503, Zfp526, Zfp579, Zfp652, Zfp706, Zfp710, Zfp740, Zfp90, Zfta, Zfyve1, Zfyve21, Zmym3, ZNF251, ZNF324, ZNF358,
ZNF362, ZNF395, ZNF444, ZNF454, ZNF707

Study: GSE199606
